Set: PTMS
Organism: Homo sapiens
Source: Harmonizome dataset CM4AI KOLF21J CRISPRi Gene Perturbation Atlas
Set type: gene perturbation
Association: gene-gene perturbation associations by differential expression of gene A following perturbation of gene B
Measurement: gene expression by RNA-seq
parathymosin.  (NCBI Entrez Gene Database, 5763)

Increased expression (224):
IGSF22, NYX, CAPN9, TRPC7, SERPINA10, ZMYND15, LMNTD2, FSD2, CEP295NL, PEBP4, LRRTM2, PLIN1, CALR3, CHIT1, SLC4A9, HOGA1, PTGER2, F2RL2, OR9H1, UPK1B, CLIC5, SLC36A2, SLC22A10, TNR, GPX2,
CMTM5, KLF4, LDHC, FOXA2, SLC5A7, NTRK2, AKR1C2, SLC6A19, HEATR9, GPR52, NYAP2, FGD2, SLC6A7, FOXA1, MBLAC1, CPB1, CRYGA, SLC37A2, VSX1, LGALS2, CYP27B1, ETV2, TPPP, LVRN, HIC1,
ZNF557, OR2B6, TM4SF4, OSGIN1, CASP4, RASSF10, UCP1, PAX3, PLCH2, SLC39A4, TRPV5, GUCY2D, SPAG6, SPMIP9, ROPN1L, BCL11A, HBG2, KCNQ2, FOXN4, IFIT1B, FAM90A24, ZSCAN32, TSPAN8, MCHR1, YPEL4,
DRC5, PRRT1B, CFAP276, CFAP206, PLPP4, TBXT, PLPBP, GBP3, ZNF726, OR52E5, ABCA8, SLC22A8, C10orf62, ANXA10, AGL, EDAR, ESR1, PRB4, SLC35D3, ACTL8, U2AF2, CACNA1S, PARS2, PRDM7, ROPN1,
FRK, GTSF1, CCR3, GJD2, PRR18, RNF113B, TLR7, PTEN, MB, CTAGE1, SCML4, KLHL41, HLA-G, POU4F1, PAGE4, KDF1, ALDH3B1, AQP9, EDN3, GPR142, HGFAC, A3GALT2, PALMD, CCDC154, SMPD1,
ADCY4, KCNK9, ARHGAP20, CGB2, MUC13, CSF1R, ANKRD53, GCGR, SCNN1D, GDPD4, SLC6A20, LSM5, EIF4EBP3, SPEF1, PDHX, CHRNA6, NAT2, LOC102723971, SLC35F6, C1orf105, THBD, LRRC25, P2RX3, FSHR, PCDHAC1,
TRIB3, RP1, CPT2, PPP1R3G, ADRA1A, ST18, TMPRSS15, LRRC31, KCNH1, GALNT5, SNX11, LHX1, SNAI2, DSPP, RHOA, CD38, ITGAD, KRTAP5-2, FBXL14, BCAS1, LAMP3, TMIGD3, TRIM29, DNAJC22, KPNA6,
EVI2A, PRRX1, RGR, SMIM22, EPO, OR52N5, CARNS1, TYK2, ROM1, GH1, PRR15L, GOLGA8R, HROB, CLASP2, RNF167, CCDC97, MRI1, BCAM, TRAF1, CCDC3, MGST2, ASH2L, APOBEC3G, LRRC8E, G3BP1,
LTC4S, PLEKHD1, COL6A3, MASP2, NEK3, HNF4G, PPME1, CADPS, DYNLT5, AK5, ACAD11, ATP5IF1, PLS3, FOXRED1, HELZ, PRDM14, AGK, CYP2R1, EPAS1, BCLAF1, RILPL2, PPIC, PICALM, ZNF628

Decreased expression (105):
PTMS, IFT46, MTNR1A, SLC24A5, CD79B, DUSP28, EVA1B, GARIN1B, TBL3, PJA1, SPRY4, TRPC6, MFAP4, SPINK5, C3orf52, PECAM1, SERF1A, KIF20A, CRYGB, MMP21, RSPH1, NRSN2, CORIN, CD109, FNBP1,
LINC02798, SHISAL2A, ABCC11, ACSL5, PSME4, SPDYE16, SPARCL1, ZNF638, CBLN1, CALCA, CRLF1, ZDHHC13, PIGO, ZNF326, RFXAP, ADPRS, ZC3H11A, ERV3-1-ZNF117, RIPK2, CKS2, C16orf78, MR1, ACOT11, ARHGAP25, CCDC177,
SNX30, TSPYL5, ADAM7, AUTS2, NACA2, ENTPD5, NAT16, EPB41L1, PDCD7, SPIN2A, PDE2A, DOHH, RGS11, APOB, TMCC2, P2RY13, DYNC1LI2, SLC4A7, RHPN1, ARHGAP5, MMP16, PDLIM2, BLTP3B, EIF2B3, GPANK1,
SH3D19, ZNF778, ZNF324, PPP1R1A, SFRP2, SUPT16H, PLSCR2, SPART, LRP2BP, PSMG4, RGS6, PEPD, PCNX2, MROH7, LHFPL6, SCN11A, RBMX2, OLFM1, TCHP, LURAP1, CERCAM, CEP250, UBXN1, KLK7, KRTAP5-11,
CNTN2, GFRA3, EFNB2, HS1BP3, SBF2
